CHRNA3
Homo sapiens, Harmonizome dataset LINCS L1000 CMAP CRISPR Knockout Consensus Signatures

cholinergic receptor, nicotinic, alpha 3 (neuronal). This locus encodes a member of the nicotinic acetylcholine receptor family of proteins. Members of this family of proteins form pentameric complexes comprised of both alpha and beta subunits. This locus encodes an alpha-type subunit, as it contains characteristic adjacent cysteine residues. The encoded protein is a ligand-gated ion channel that likely plays a role in neurotransmission. Polymorphisms in this gene have been associated with an increased risk of smoking initiation and an increased susceptibility to lung cancer. Alternatively spliced transcript variants have been described. [provided by RefSeq, Nov 2009] (NCBI Entrez Gene Database, 1136)

Link: https://ncbi.nlm.nih.gov/gene/1136
Set type: gene perturbation
Association: gene-gene associations by differential expression of gene A following perturbation of gene B
Measurement: gene expression by L1000 assay

Increased expression (250):
SORL1, ADD3, TACSTD2, CALB1, EPCAM, SH3YL1, AOC1, ANXA3, MAP7, LY75, TFF1, CYTIP, IPO13, AREG, F2RL1, COG7, STK10, TCN1, FAR2, CTSD, MYB, CORO1A, ELANE, SCGB2A1, GALNT6,
PROM1, CEACAM8, IL2RG, SLC39A8, BBOX1, CA2, MMP8, SNCA, PRTN3, FOLR1, CALML4, ERAP2, P2RX5, PPP1R16B, PDZK1, SLC3A1, HTRA1, ALCAM, PODXL, QPCT, WIPI1, ARG1, RPS27L, CYP4F3, CYFIP2,
ENC1, DEFA4, CEMIP, CST1, NEBL, MGAM, CD200, MAL, MMP1, BAX, GALC, BCL2A1, VNN1, TARP, COBL, RGS4, OCRL, CDH1, ACTA2, INHBA, MYO5A, IER5, FAM107A, HOXB6, CYBA,
IFNAR1, TIMM9, RFTN1, PTBP3, TP53I3, LCN2, HTATIP2, SWAP70, TPM4, LXN, CTSG, ZBTB38, CAMK2N1, PTK2B, POU2AF1, SLC2A3, IVNS1ABP, GSTP1, XPNPEP1, RIDA, SERPINA1, ALDH8A1, CLEC11A, EDN1, LAMC2,
CEACAM1, SAV1, CAPN3, AUTS2, S100A12, SLC12A1, ESRP1, MOAP1, LGALS4, KDM3A, NCOA3, KLK10, PELI1, SP100, SELL, ZNF165, FRMD4B, SPAG1, GAB2, ACTN1, EHF, FXYD5, CDH16, HSD11B2, SPINT2,
PRG2, CYP4A11, HOXB7, DPEP1, TARBP1, ITM2C, DPYS, PAPSS2, GALNT3, LAMP3, MYH10, FLI1, BPI, AZGP1, PLP1, CEACAM6, DDB2, DEFB1, OGDHL, ELMO1, ZMAT3, ALDH5A1, DNALI1, EAF2, PDCD4,
RIN3, MYRF, CDC42EP3, GPHN, PRKACB, TMEM176A, MAN1A1, RGS10, ZDHHC11, HACD2, KIF5C, IL1R2, SIRPA, NT5E, KCNJ15, GPM6B, MUC16, HSPA2, PGLYRP1, IGLL1, SRGN, MPO, TMEM243, SLC1A1, ALDOB,
ESM1, SCNN1A, PTEN, CLDN10, CLDN3, PTHLH, DEPTOR, PRSS8, SOX10, TCEAL4, SCG5, CFDP1, AHCY, STOM, KL, HCLS1, PDZD8, SLPI, KLK6, ITGA4, GYPC, SERPINA5, ACOT7, ANXA1, PDP1,
TM7SF3, GALNT14, RMND1, C7, ERG, ST3GAL6, ETNPPL, MED6, LEFTY1, LSM5, THBS2, SOX17, ARHGDIB, CDKN1B, RPL36AL, CD37, OSBPL1A, GNAQ, IGFBP2, HSPD1, NPHS2, IQCK, AKIRIN1, THBS1, KLK8,
LCP1, PAX5, NPIPB3, TPK1, SOSTDC1, TPD52L1, PHLDA1, RBBP8, H2BC5, ZNF394, ZNF329, TNFRSF17, ADAT1, CLNS1A, SPINK1, CMTM6, SGPP1, KRT14, EGF, CMC2, CST7, UMOD, RAB33A, B4GALT6, AGPS

Decreased expression (249):
HMGCS1 SERPINF1 DNAJA3 TGFBI IKBKE RTN2 PMP22 SERPING1 TIMM17B C1S DES PRDX2 C3 CNN3 TNFAIP2 AKR1B10 LIMCH1 AKR1C2 FBLN1 SYNM AXL C1R PLA2G2A ENAH AKR1C1
CCL8 NUPR1 CD163 CD36 DUSP5 CLU IDO1 HSPB8 TIMM22 RIN2 GBP2 CD320 TNC RRAGA CXCL9 ASPH TBX3 ENO3 TMEM158 ASPN FABP4 ROBO1 IGFBP5 CXCL10 COL15A1
PDGFRL COLEC12 PTN TNS3 BAG2 PGC MYBPC1 MAFB RAPSN NEAT1 OBSL1 LUM TIMP3 CALR GSTT1 ANXA5 IL32 SEPTIN10 ACTC1 HNMT CSRP3 CAV1 EGLN3 CASQ2 GNG11
TTN LDOC1 CADM1 SRC CCL2 PDZRN3 ACTA1 THBS4 COL6A3 CXCR4 CP KRT17 TMEM45A GNA11 FSTL1 AKR7A2 TMSB15A DIO2 S100A4 KCTD5 VAMP1 PLIN1 APLP2 DCLK1 MKNK1
S100A7 MMP7 TYROBP GABRE ACKR3 SDC2 C1QA MMP2 SOX9 ADAMTS5 TBC1D9 GBP1 TNNI2 FGL2 FADS1 FGFR1 CRLF1 EEF1A2 LRP1 EIF5A ACADVL MIR22HG SPON2 PKP1 ADIPOQ
COL6A2 TNFAIP6 TNNC2 CYB5A LYZ SEMA3C SUB1 EMP3 SCARA3 AMIGO2 ABCB6 GPAA1 CCR1 SNHG14 SSPN CSF1R OLFM1 CTSL SLC24A3 SFN TNFSF10 LGALS1 CTSK ZCCHC24 ITGA7
MYL1 DEPP1 PYGL CHP2 LOXL2 GAL MOCOS COL3A1 SLC29A1 SLIT2 ANGPTL2 TOX3 RFC5 GPD1L CHI3L2 DPT SPARCL1 ELOVL5 SOX11 PRKAR2B PDLIM5 BNIP3 CCDC92 GAS1 LMNA
CHRDL1 PLOD2 PTP4A2 CKM MEX3D HDC TFPI KLHDC3 KCND3 FLNC RBPMS CIDEC MS4A6A ENPP1 SLN RBFOX2 FBLN2 RAC1 SSBP2 COPS7A MYOT SLC6A8 GPC3 NBL1 PLD3
SLC38A1 CFD PGGHG LYPD3 CST6 ADAM9 FOXF2 AACS GFPT2 MLF2 GFOD3P CST3 PLCB3 TSPAN9 KANK2 MYL11 MTA1 FOXF1 TIMP4 GTPBP2 TLCD3A MYH11 CYTH4 FHL1 CYP1B1
PTP4A3 TLE1 ADAMDEC1 APOL1 TIMP1 PDLIM3 PHKA1 MB VCAM1 TMEM165 IFI30 VIM OTUB1 ABHD3 AOC3 S100A2 APOBEC3B KLHL41 TAGLN2 RTL8C FAM13A PDGFRB SLC25A1 ATP2A2
